Gene list: estradiol homo sapiens gpl571 gds4063 chdir
Species: Homo sapiens
Database: Enrichr library Drug Perturbations from GEO 2014
Study: GDS4063
Set type: genes differentially expressed after treatment with a drug or compound
Resource: http://www.ncbi.nlm.nih.gov/geo/

Up-regulated or higher (202):
216414_AT, 220467_AT, ABCA12, ABCB4, ABCC5, ABCG1, ACAA2, ACKR3, ACSS3, AGO4, AGTR1, AKAP8L, AL049443, AL049983, ALDH4A1, ANOS1, ANXA3, APOLD1, APP, ARID5B, ASB9, ASCL1, ATP8A1, ATP8A2, BAMBI,
BF725121, BIK, BLNK, BMP7, BTG2, CA5B, CBX4, CCNG2, CD55, CDC42BPA, CDH18, CERK, CLMN, CLN3, CRYBG1, CTF1, CTNND2, CXCR4, CXXC4, CYBRD1, CYFIP2, CYLD, CYP2C8, DAB2, DACH1,
DBP, DIAPH2, DRAM1, DUSP10, EFEMP1, EFHD1, EFNA1, EFNB2, ELF3, ELF5, ENC1, EPAS1, ERBB2, ERBB4, FAM110B, FBN2, FHIT, FLOT1, GAB1, GABARAPL1, GALNT10, GHR, GNAI1, GPR37, GPRASP3,
GRB10, GRB14, GSAP, GTF2IRD1, H2AC13, H2AC6, H2BC8, H3C4, H4C4, HES1, HESX1, HEY1, HMGCS1, HOPX, HSPB6, ID3, IER3, IGFBP3, IGFBP5, IL1R1, INSR, ITPR1, JAM2, JHY, KANSL1L,
KCNJ13, KCNJ8, KIAA0513, KITLG, KMO, KRT23, KYNU, LEPR, LIMA1, LIMCH1, LIN7A, LITAF, LMCD1, LPCAT3, LYPD3, MAPK8, MARK1, MB, MECOM, MIA3, MIOS, MUC1, N4BP2L1, NBEA, NEDD4L,
NEK1, NELL2, NOTCH3, NR3C1, NUAK1, OSGIN2, OTULINL, PAIP2B, PALMD, PARP8, PCDH9, PCGF2, PCTP, PDE5A, PDZD2, PKP2, PLCB4, PLCH1, PLIN2, PLK2, PMP22, PSD3, PTGER2, RAB27B, RASA3,
RCBTB2, REL, RERE, RETREG1, RHOH, RND1, RNF43, RPRM, SASH1, SEMA3E, SGCB, SGCG, SHROOM2, SLC12A5, SLC15A2, SLIT1, SLIT2, SOCS2, SPRY1, SSBP2, ST6GALNAC5, ST8SIA4, STK16, STOM, STON1,
TBC1D8, TBX3, TCF7L1, TFAP2A, TFPI, TGFB2, TGFB3, TIMP3, TM4SF1, TMEM131L, TMEM135, TMEM45A, TNFRSF11B, TNS3, TOX3, TP53I11, TPK1, TPST1, TRAM2, TRMT2B, TSPAN12, UPK1A, UTRN, WIPF1, ZC4H2,
ZNF467, ZNF750

Down-regulated or lower (192):
STYK1, SLC7A11, OLFML2A, DOCK4, DHRS11, CALD1, FUT4, ARSJ, HOXC5, RET, PMAIP1, PHLDA1, CEP135, SERPINA1, TSEN2, METTL1, RPL37A, MAMLD1, BLTP2, NMRK1, OLFML3, APOBEC3G, PARD6B, SLC16A1, IGFBP4,
PRLR, C8orf44, FHL2, NRIP1, SPEN, LAD1, C11orf24, CAV1, PLAT, SLC35E2A, TWNK, PGR, CAMTA1, SLC7A5, TNFSF10, KCTD12, AREG, TMEM164, NEAT1, METTL8, CCN5, CHRNA3, PDZK1, AK026723, MICB,
TAFAZZIN, DIO1, FKBP4, EGR3, SLC6A6, PDLIM3, VDR, BICD1, ANKRD11, POC1B, NAV2, ABHD2, DDX11, TIPIN, PRSS23, TFAP2C, HOXC6, LRP8, RAB30, CDC6, PLCL1, RLN2, SHH, SLC7A1, NFAT5,
CAPN15, SEMA3B, CUEDC1, PLAGL1, UGT2B15, TMA16, SLC47A1, PITPNC1, FGFR2, DEPTOR, ENTREP1, HELLS, DDX21, TRIM14, RRP12, PLAAT3, TFPI2, PTCD2, CHST8, PPIF, PTGES, SLC16A7, NOTCH2NLA, SLC29A1, TPD52L1,
HOMER2, NPY5R, LRRFIP2, SYBU, SF1, COL21A1, PPP2R2A, P2RY2, ANKRD36B, IL6ST, GREB1, ELOVL2, SYNE3, WWC1, SLC1A1, SLC19A2, FAM216A, LIF, CADM1, SGK1, FKBP5, SOX5, AW974812, FJX1, SACS,
KLF4, PYCR3, TNIK, CA12, MAPT, CD44, HIPK2, ANXA9, SCARB1, CXCL12, AK2, HCK, SLC22A4, HNRNPA1, TIPARP, SYNDIG1, CYP26B1, PAPSS2, AW450929, NT5DC3, PCP4, KMT2A, SDC2, TIAM1, NR5A2,
DDX10, TGFA, SLC22A5, RAB31, BFSP2, P4HA2, MITF, MICAL2, SRRM2, B4GALT1, HAS2, MCM10, PLCL2, AKR1C2, RBM25, NAB2, FRK, ENDOD1, NBL1, ELF1, MYBL1, CITED1, HBA2, ENPP2, DPYSL4,
CALCR, MAN1A1, HEY2, C3orf52, HSPB8, CELSR2, NKAIN1, ISG20, RABGAP1L, CCNT1, FOS, NXPH3, RUBCNL, FOXC1, HOXC4, RAPGEFL1, PTGER3
